# RARG knockdown 96h HT29

Organism: Homo sapiens
Source: Enrichr library L1000 Kinase and GPCR Perturbations
Set type: genes differentially expressed after knockdown, knockout, mutation or overexpression of the named gene
Resource: https://clue.io/

Up-regulated or higher (300):
RNF8, IL5RA, BAIAP2L2, TRD, EXOSC5, MBD2, SARDH, SPATA2, TAAR2, SCGN, EPS15L1, ABCA4, UBQLN2, DELE1, ATP6V0A2, BAIAP2, RPS8, CTNNBIP1, CHRNB4, DOT1L, SEC14L5, MAP3K9, H4C8, TP53AIP1, TUBB2A,
SIPA1L1, DHX32, SERTAD2, ATP6V1D, PRB3, ITPKB, LYZ, LIG3, SLC29A3, TRPC4, TMEM151B, SNX6, ETV7, EHMT2, NCKAP1L, SPN, CHRM3, SLC1A4, RAB4B, MADD, CMKLR1, PCNX2, WDR18, KIF5C, GVINP1,
PKD1, ATAD3A, PPP4R3A, BTG4, GNRH1, FGF6, MYO15B, GPLD1, HPS6, ZNF225, PPM1E, AP5M1, PRKAB2, ZFTA, IQSEC3, HNRNPK, ATRNL1, GPR45, PROZ, EFNB1, BCL2L13, MRM3, KCNQ3, HUWE1, SSX3,
TIMM44, ZNF337, MCF2L-AS1, PRUNE2, IBA57, TSHB, EYA3, SNW1, OXLD1, PKD2L1, KCNAB2, FAM3A, CDK8, ACAP1, GNAO1, SPIN2A, CDH8, ARFRP1, SETDB1, RHBDL1, TAS2R13, TRAT1, NUFIP1, POLDIP2, PNKP,
PSORS1C1, FUT9, KIF1A, CCR4, SEMA6D, RSPH14, SLC28A1, STUM, SAA3P, KLK10, CEP85, CCR5, HSF2BP, ZNF493, ATP2C1, AKIRIN2-AS1, NR1H4, HOXB13, TRPM6, L1TD1, PRPS1L1, PIWIL1, MCF2L, ETNK2, DKFZP434C153,
FBXW10B, LILRB5, LOC100131510, ARHGAP44, PCDHA6, IGBP1, NLE1, GSTM4, RFPL3S, IL11RA, UBE2N, DMWD, MNAT1, FSHB, ERBB3, TRIM3, TIAM1, SNED1, SP110, UCN, PRDM14, SYNGR3, TRAF3IP3, CD5L, ARSA,
AKR1C4, COQ6, CDS1, TAF5, GTF2H5, MARCHF2, STEEP1, FLJ11292, SMC3, EZH1, ERI3, CEP41, TAS2R1, GORASP1, LMBR1L, ATP5F1B, OVOL1, CCR8, LSM14A, BTBD7, HIBCH, CZIB, ETFDH, CEP152, CAMK2A,
IRF9, CYTH4, KCNIP1, DCHS2, GPR75, NCOA1, TRPV6, GCC1, BRF2, ESRRA, B4GALT1, APOOL, MAGEC1, POU6F1, ASMT, ADGRV1, PROX1, OR2J3, RPL24, ACKR5, FSCN1, KAT8, TNS2, GIPC2, TGM2,
RNF122, CTAGE1, MICAL1, PPCDC, WDR3, SLC8A2, RPL30, DCLK1, CBLN1, RPAIN, GAD2, OLFM1, THUMPD2, GPER1, CCL25, STARD8, CLEC4M, MGC4859, CUTC, CA6, ZC3H7B, ITPR2, IL17A, CCDC181, ZNF254,
DCAF1, IRAK3, HR, STAT5B, HCN4, OSBPL1A, PI4K2A, CBLB, LRCH1, COL5A3, UBR7, ARHGAP26, NELL2, CCR2, CLEC1A, TESPA1, TUBAL3, HSD17B3, FBXL15, KLF12, FSHR, OR52A1, SPON1, TRMT61A, HTR1E,
FLT4, SLC25A11, ITFG1, RPL17, MIER2, CCL2, CCL16, H2BC17, OR1E1, ADGRE3, ONECUT1, ACSBG2, RIMS3, ZFR2, SLCO1A2, GP5, SLC12A4, RPL3, CD101, FABP2, FOXG1, H3C10, GABRA6, CHGB, LOC100128640,
AVPR1B, TNS1, KCTD13, LRFN3, HNRNPA0, GP6, SOX13, FARS2, PAX4, YWHAH-AS1, HOXD9, WRNIP1, GABRA2, SLC38A10, TPTE, ZNF235, TRIM15, CTLA4, GGA1, ELAVL4, TAS2R14, CCDC102B, AFG2B, DGKG, GABRA4

Down-regulated or lower (300):
ADAM30 NOP14-AS1 SFI1 SSX5 TIE1 ACR ID2B CFAP410 ITGB5 RCAN1 MBTPS1 AVL9 CHD1 MAPK1IP1L MYH13 ZIC4 NPY4R RIF1 TCL6 NKX3-1 TOP1 GMEB1 FLJ11710 FBXO5 B4GALNT1
SLC35F5 TMCO1 PIDD1 NDUFS1 PUF60 RLBP1 INS PSKH1 UBA7 RANBP3 NR2F6 GPR22 FAM174C OR1F2P OGFOD3 PIP5K1A AMBN ERC2-IT1 SLIRP CDK16 SRRT EXD3 LTK BRCA1 NAA38
TRO MRPS14 ZDHHC3 MOAP1 NEUROG1 DAAM1 PPP1R2C WFDC8 ADD1 ZNF529 SLC4A4 SHBG LZTR1 ACTR10 ATXN7L1 TIAL1 NOD1 ATPAF2 GPR37L1 ANO2 SLC30A3 PHTF1 RARRES2 RFC1 ABCB1
PEX14 ARSD SULT1C2 STEAP1B MS4A2 RPL39 FNTB FCN2 ITPKC FPGS FKBP10 SCCPDH TYR PCDHA5 DAO H3C3 ATP6V1C1 CELA2A TNPO3 TGFBRAP1 FNDC8 FRS2 SPP1 PSMC3IP POU3F3
SOX2 SPCS3 KRTAP5-9 KRT83 LOC729164 NSMCE4A MTMR1 YAF2 RGR MST1L GTF3C4 SPATA31C2 ZCCHC4 NFKB2 PSMA2 VAMP5 PVT1 TESK1 UBE2A SETD2 ACTN1 PLAC4 ZNF711 PNLIP MYOM2
CIB2 CRYGC PRR14 PDCD6 ADH7 COX6C AKAP8L GNAI2 KIN C1GALT1C1 CFAP74 PTCH2 MTHFSD MACROD1 OAZ3 LINC03124 ZC3H11A NKX2-8 E2F3 TOLLIP SLC2A6 ZNF24 MTMR3 CGGBP1 H3C6
MPP2 CADM4 AMH NDUFB7 PSPN IFNA17 SLC1A2 ZNF136 XCR1 TXNDC9 GGA2 AFDN KCNA10 PTGER1 MMP7 AIPL1 CYP3A43 BTN2A3P SHC3 OXT SIRT5 VGLL1 PAIP1 AKAP5 PRSS1
ERBB2 CMKLR2 SMARCA4 ERCC3 CD8B CSNK1G1 COPB2 GSTCD SLIT2 MON2 HGH1 APC2 ABI3BP SGF29 POLR3F MRPL46 SLC5A5 ZNF205-AS1 DLD PHAF1 LRRC41 PKN2 USP15 LOC100287590 MLH3
CDX4 CEND1 CCDC93 ESS2 DBR1 PEX11A CCDC33 ZNF154 LHX1 EPM2A LOC100129250 CLEC2D TMEM243 GLP1R RAD9A SYNJ2BP DGCR6L TM9SF3 KRCC1 MTHFR HPS4 CAMK2G NELFCD CHERP RASSF7
PTDSS2 DPY19L1P1 RFXAP KLHL27 MTNAP1 ARHGAP1 DBI PTPRS GMEB2 ACAT2 CEBPE AP3S2 USP33 NRAS LSM5 AAMDC SYNRG AR RPL3L KCNQ1 ZNF200 ARHGEF28 SLC22A7 SEC14L4 PDGFB
ATP5MC3 ZBTB1 HTR7 VCPIP1 HSD17B1 PPY CHPF2 MST1 DCUN1D4 CTNNAL1 UNC50 IFNA10 AGO4 PRKACG PGPEP1 ZNF443 NKX6-1 PARVA TRPV4 KATNIP WWP2 NCR3 HCG9 FAHD2A TPSD1
RPS6 GBE1 AIRE FUBP1 FOXD2 ARAF TDRD1 EXOSC2 DHRS12 ALMS1 CCNT2 RBBP9 MAGI1 SRF MVD WIPF2 F2RL3 PTMS EDN2 BDH1 MLX CHMP2B ALG6 KLHL12 PHLPP1
